Organism: Homo sapiens
Source: Enrichr library LINCS L1000 Chem Pert Consensus Sigs
Set type: genes differentially expressed after treatment with a drug or compound
Resource: https://maayanlab.cloud/sigcom-lincs/#/Download

Up-regulated or higher (245):
ABHD11, ACAD8, ACAT1, ACOT7, ADA, AGK, AGT, AHCY, AMACR, ANPEP, ARHGAP6, ASPH, ASPN, ASS1, ATP8B1, BCL2A1, BGN, BID, BPGM, BSPRY, BUD23, C1QBP, CACNA1D, CADM1, CALML4,
CALU, CAMK2N1, CASP2, CBX6, CCNF, CD40, CD9, CDC20, CDK14, CES1, CITED2, CKB, CLDN1, CLDN7, CLEC11A, CLIP2, COCH, COG5, COL5A2, COL6A1, COL6A2, CORO1C, CPNE1, CPVL, CRK,
CRP, CSNK1A1, CST1, CTNNB1, CX3CR1, CXCL1, CXCL2, CXCL3, CXCL5, CXCL8, CYBA, DBI, DCXR, DDAH1, DDAH2, DDX10, DHCR7, DLD, DUS4L, EAPP, EI24, EIF2S3, EIF5, EIF5A, EIF6,
EPHA3, F2R, F2RL1, FABP7, FADS1, FADS2, FAIM, FAM107A, FASN, FCGBP, FGFR3, FGFR4, FHL1, FOXC1, FST, FSTL1, GATM, GFAP, GGPS1, GLDC, GLUL, GMDS, GOLGA8A, GPR137B, HMGB1,
HMGB3, HMGCS1, HNRNPL, HOMER3, HOPX, HSD17B11, HTRA1, ID1, ID2, ID4, IDI1, IFRD2, IGFBP4, IL1R1, INHBB, ITM2A, ITM2C, JADE2, JPT1, KCNJ16, KDELR3, KMT2A, KRT18, KRT19, KRT7,
KRT8, KYNU, LIPG, LMO4, LOXL1, LPAR2, LTBP1, LTBP3, LTF, MAF, MAFB, MAGEA1, MAGEA12, MAGEA3, MAGEA6, MAPK13, MAPKAPK3, MATN2, MGP, MICAL2, MLC1, MMP7, MMP9, MSMO1, MT1X,
MXI1, MXRA5, NAMPT, NDN, NEBL, NFIB, NID2, NNMT, NOTCH1, NOTCH2NLA, NPIPB3, NPTX2, NSDHL, NUSAP1, OGA, OLFM1, OSTF1, P3H1, PAF1, PALLD, PAPSS2, PDCD4, PDZK1, PECR, PFKL,
PFN1, PGAP2, PLAAT3, PLTP, PNKP, PODXL, POSTN, PPP3CA, PRPF4, PRR15L, PTS, RAB11FIP1, RBBP4, RBM34, RBM39, REG1A, RELB, RFC2, RNASET2, RNF128, RUNX3, SATB2, SC5D, SCAND1, SELENOP,
SERPINA1, SIRPA, SLC1A1, SLC26A3, SLC27A2, SLC4A4, SNX7, SOBP, SORD, SPINK1, SPINT2, SS18, SSH1, SSR3, STEAP3, STT3A, TARBP1, TARP, TCAF1, TESC, TF, TFF1, TFF3, TFPI, TGM2,
THBS2, TKTL1, TM7SF2, TMEM50B, TNFRSF11B, TPX2, TSC22D3, TYROBP, UBE2S, UBR5, UGT2B28, VDAC1, VIL1, VWA5A, WFDC1, WWC1, ZBTB16, ZNF185, ZNF329, ZNF91

Down-regulated or lower (247):
ABCC5, ADH1B, ADH5, ADIPOQ, ADM, AGTR1, AIM2, ALDH3B2, AMIGO2, ANXA2, AP1S2, APBB2, ASAP2, BAG2, BASP1, BCAM, BCAT1, BEX1, BST2, BTN3A1, BTN3A3, C2CD2, C2CD5, CANT1, CASP10,
CCL5, CCL8, CCNG1, CCR2, CD27, CD38, CD44, CD46, CD55, CDC42EP3, CDR2L, CEACAM6, CHD9, CHRNA3, CIAO3, CISD1, CLGN, CLTA, COX7A2, CPB1, CRABP2, CXCL10, CXCL11, CYB5R2, CYBRD1,
CYCS, DCLK1, DDX21, DHRS7, DIPK1A, DLC1, DNAJA3, DOCK10, DRAM1, DUSP4, DUSP6, E2F2, ECM1, EGFL6, EIF1B, ELOVL5, EMX2, ENPP2, ESR1, FBXL5, FGF13, FGF7, FGF9, FGL2, FIS1,
FRZB, FXYD5, FZD6, GALNT7, GASK1B, GBP1, GCH1, GEM, GIMAP4, GIMAP6, GLS, GMPR, GPNMB, GPR171, GREM2, GRIA2, GTPBP8, GZMK, HAND1, HBB, HIPK3, HLA-DMA, HLA-DMB, HLA-DOB, HLA-DPA1,
HLA-DQA1, HLA-DQB1, HOXB2, HOXC6, HOXD3, HSPB8, HTR2B, IDO1, IFI27, IFI44, IFI44L, IFIT1, IL13RA2, IL1A, INA, ISG15, ISL1, ITGA4, ITGA6, ITIH5, JMJD6, KANK1, KAT2B, KBTBD2, KCNK3,
KCTD12, KDM3A, KIF5B, KLF2, KLK11, KRT14, KRT16, KRT81, LEF1, LEPROT, LGALS3BP, LMAN1, LMOD1, LOX, LSM5, MAB21L1, MAMLD1, MARCKS, MECOM, MEIS1, MEIS2, MFAP5, MFNG, MICU1, MLLT11,
MPPED2, MRPL33, MRPS16, MUC16, MX1, MYC, MYCN, MYOF, NCOA4, NDRG1, NEFH, NEFM, NEK7, NMT2, NPY, NR3C1, NRIP1, NRIP3, OAS2, OPTN, OSBPL10, P2RX5, P2RY14, PBX3, PCDH7,
PCK1, PDHX, PHOX2B, PLAAT1, PLAC8, PLAT, PLCL2, PLEKHM1, PLIN2, PMM2, PMP22, PNOC, POLR1D, POU4F1, PPP1R3C, PPP3CB, PRDX2, PRKAR1A, PTGIS, RASGRP1, RBPJ, RIPOR2, RNF167, RTN4, SCGB1D2,
SCML2, SEMA3C, SERPINA5, SFRP1, SFRP4, SLC38A1, SLIT3, SMAD7, SNAP25, SNX10, SOD3, SOX11, SOX17, SPRY1, SSBP2, ST6GALNAC2, ST6GALNAC5, STAP1, STC1, STMN2, SUN1, SV2C, SYNM, TAC1, TBC1D9,
TDO2, TENT5A, TFAP2C, TGFBR2, TIMM9, TLE4, TLR4, TMCC1, TMEM258, TMOD1, TNFSF10, TRIM22, TRIM44, TSC22D2, UCHL1, USP6NL, VAT1, VLDLR, VPREB3, WFDC2, XAF1, YTHDF3

Gene set: Tributyl-Phosphate
